Organism: Homo sapiens
Source: Harmonizome dataset NIBR DRUG-seq U2OS MoA Box Gene Expression Profiles
Set type: drug perturbation
Association: gene-drug perturbation associations by differential expression of gene following drug perturbation
Measurement: gene expression by RNA-seq

Increased expression (38):
- SNRPD2 (small nuclear ribonucleoprotein D2 polypeptide)
- CDC20 (cell division cycle 20)
- SF3B6 (splicing factor 3b subunit 6)
- TNNT1 (troponin T1, slow skeletal type)
- RPL32 (ribosomal protein L32)
- PPDPF (pancreatic progenitor cell differentiation and proliferation factor)
- UBE2C (ubiquitin conjugating enzyme E2 C)
- KEAP1 (kelch like ECH associated protein 1)
- RANBP1 (RAN binding protein 1)
- EIF4E2 (eukaryotic translation initiation factor 4E family member 2)
- TIMM8B (translocase of inner mitochondrial membrane 8 homolog B)
- PTOV1 (PTOV1 extended AT-hook containing adaptor protein)
- COX6B1 (cytochrome c oxidase subunit 6B1)
- RPS5 (ribosomal protein S5)
- RPL37A (ribosomal protein L37a)
- TUBB (tubulin beta class I)
- CCNB2 (cyclin B2)
- APRT (adenine phosphoribosyltransferase)
- PSMB7 (proteasome 20S subunit beta 7)
- KRT17 (keratin 17)
- GNG5 (G protein subunit gamma 5)
- MYL2 (myosin light chain 2)
- NDUFA3 (NADH:ubiquinone oxidoreductase subunit A3)
- RPS16 (ribosomal protein S16)
- IMPDH2 (inosine monophosphate dehydrogenase 2)
- SNRPB (small nuclear ribonucleoprotein polypeptides B and B1)
- GPC1 (glypican 1)
- POLR2F (RNA polymerase II, I and III subunit F)
- PAFAH1B3 (platelet activating factor acetylhydrolase 1b catalytic subunit 3)
- CLPP (caseinolytic mitochondrial matrix peptidase proteolytic subunit)
- YWHAZ (tyrosine 3-monooxygenase/tryptophan 5-monooxygenase activation protein zeta)
- LAS1L (LAS1 like ribosome biogenesis factor)
- GTF3C1 (general transcription factor IIIC subunit 1)
- CKLF (chemokine like factor)
- UBC (ubiquitin C)
- SNU13 (small nuclear ribonucleoprotein 13)
- NDUFV3 (NADH:ubiquinone oxidoreductase subunit V3)
- ABHD14B (abhydrolase domain containing 14B)

Decreased expression (166):
RPL34 STMN1 PPP2CB CIAO2A JPT1 CBFB HDDC3 COX7A2 HNRNPD RPL39L RPS23 RPS8 SOX17 SUPT6H LAMTOR5 CNOT11 CCNB1IP1 ID3 SARAF PCLAF SERINC3 RPS26 PCYOX1 MAP1LC3B RPS15A
SRSF2 BTN2A1 MAFG MFAP1 COL5A1 DYNLL1 TOMM7 RTF2 MARVELD1 PTPRG RABEPK OGDHL NUFIP2 RPS3 RPS4X SFSWAP SFT2D1 NME1-NME2 RPS14 RPL37 RPL30 THYN1 SLC25A17 CUTA PPP2R2A
EMC7 COA4 RBM22 PRPSAP1 NDUFAF8 TPGS1 MTHFD2L EIF3I MAPRE1 RPL7A RBM3 SLC35D2 RPL8 FAM229B GNPDA1 PPIA RPS27A RPL36 SNRPC TPT1 HNRNPC EBPL ANKLE2 REEP5 ACTG1
CLPTM1L TBL2 RPLP1 SPTLC2 SPPL2A TFDP1 C11orf58 PWP2 ARPC5 IST1 KIAA0930 RPS17 RPL12 ATP5F1B METAP2 KTN1 CCNY PARK7 SKI RIOX1 RPL9 ACYP1 STK24 RWDD2B PGRMC1
CLTC SGSM2 NPEPPS ADIPOR2 TMEM14C ZC3H12A MAF CDCA3 ENC1 GALNT10 LSM1 ATRX EHBP1 SND1 FOXK1 TMA7 SRSF6 CASP6 HSBP1 POTEF CHCHD2 CCDC6 CDV3 YWHAQ NUP107
MRPS10 C12orf75 SRSF9 NME4 COPRS HTATSF1 DNAJC21 COX14 EIF2B1 EIF2A ZFP64 SFXN2 GNPNAT1 DDX17 YBX1 NDUFS3 B3GALNT2 SPNS1 PUM3 BEX2 MON1B KLF13 TRIR PSRC1 EIF4B
GABARAPL2 CLDN12 TMEM219 C5orf24 CHMP4B RPL23A NAF1 UBE2J1 DNASE2 LRRC75A PCNA LSM4 MIA3 COL6A1 PSMG2 TCEAL4

Gene set: AF-16-IB77_0.01uM
Dose=0.01uM, Sew2871, S1PR1 agonist;Lysophospholipid edg1 (S1P1) Receptor Agonists targeting S1PR1 (Novartis, 4077460)
Link: https://pubchem.ncbi.nlm.nih.gov/compound/4077460
